# BRD-K71741980

Organism: Homo sapiens
Source: Harmonizome dataset LINCS L1000 CMAP Chemical Perturbation Consensus Signatures
Set type: small molecule perturbation
Association: gene-small molecule associations by differential expression of gene following small molecule perturbation
Measurement: gene expression by L1000 assay

Increased expression (10):
SLC2A5 YWHAE SGK1 TARS2 CAMK1D SLCO3A1 IFT46 SLC35E1 KALRN SLC17A4

Decreased expression (8):
- SRC (SRC proto-oncogene, non-receptor tyrosine kinase)
- IGFBP1 (insulin like growth factor binding protein 1)
- SPX (spexin hormone)
- KCTD7 (potassium channel tetramerization domain containing 7)
- LMOD1 (leiomodin 1)
- RNGTT (RNA guanylyltransferase and 5'-phosphatase)
- TOX3 (TOX high mobility group box family member 3)
- GON4L (gon-4 like)
